Organism: Homo sapiens
Source: Harmonizome dataset LINCS L1000 CMAP Signatures of Differentially Expressed Genes for Small Molecules
Set type: small molecule perturbation
Association: gene-small molecule associations by differential expression of gene following small molecule perturbation
Measurement: gene expression by L1000 assay

Increased expression (101):
FABP4, FGFR3, PDZK1IP1, CLCA1, WDR47, H2BC21, JCHAIN, CRIP2, BAMBI, DEFA4, CEMIP2, CDKN1A, H1-2, INSIG1, NR4A3, MAN1A1, ORM1, KLHL21, SCGB2A2, RAPGEF5, HSP90AB1, PPBP, SERPINB9, IDI1, ZNF331,
SNCA, NFAT5, SIK1, POU2AF1, 1060P11.3, CA2, AKR1B10, PRKAR2B, CEACAM8, H2BC5, KLK5, MZB1, STAT1, COL5A2, SELENBP1, RGCC, ID1, NFKBIE, SQLE, SCGB1D2, MSMO1, PTP4A3, HLA-DOB, PCK1, PEG10,
RCBTB2, PRTN3, OPN3, KLK10, TLE4, F11R, ATP11B, IGHD, CHI3L1, CEMIP, H2AC25, TUBB2A, CLEC2B, CELSR2, ASS1, RAB4A, IDH2, PLAGL1, SCD, HMGCS1, SLC16A1, RRAD, CD24, COL11A1, ID3,
AZIN1, H2AC6, ADGRG6, ENC1, HSPA6, HSPA2, CRABP2, DHCR7, TCF7L2, CEACAM1, RECK, KRT23, NOTCH1, PTGS1, GAL, DEFB1, CPE, IGKV1-5, SLC6A8, BTG2, PLK2, SLC30A1, ST6GALNAC5, CTH, THBD,
UCHL1

Decreased expression (79):
AAK1, ALCAM, ALOX5AP, ANXA10, ARPP19, ATF1, B3GNT1, BATF3, BDH2, BHLHE41, CBR3, CCDC86, CHIC2, CHMP6, CNDP2, CTSB, CXCL14, CXCL8, ECI2, EIF4B, EMG1, F3, FCGBP, FHL1, GALNT7,
GLOD4, HNRNPL, HSD17B11, IER3, IFRD2, KCNJ16, KIAA0753, LAMB3, LGR5, LPAR1, LRIG1, LUM, MAP4K4, MECOM, MET, MT1M, MXRA7, MYH11, NDUFAF3, NMI, PAN2, PARP2, PAX8, PDZRN3, PFKP,
PKIG, PLBD1, PMP22, POLE2, PRSS2, PSD3, RNASE4, RPL39L, RSAD1, S100A10, S100A11, SCUBE2, SLC26A2, SLC4A4, SORBS3, SPRY2, STAMBP, STAT6, SUV39H1, TFF1, TGFBR2, TIMP4, TLE2, TNFSF13, TNIP1,
TPCN1, TRIP13, WNT5A, ZNF22

Gene set: BRD-K64890080_BI 2536_SKLU1_6.0_h_10.0_um
